MGS535 Human mixed muscles dermatomyositis with perifascicular atrophy v normal GSE39454
Homo sapiens, Enrichr library SysMyo Muscle Gene Sets

Study: GSE39454
Set type: genes differentially expressed in disease samples or models against controls
Resource: http://sys-myo.rhcloud.com/

Up-regulated or higher (218):
IGKV4-1 CILP CTTN MLKL TRIM69 NOD2 BBLN DTX3L HLA-F HLA-E DRAM1 SAT1 CRIP2 GPX7 CXCL11 HCP5 TPPP3 ATP10D SAMHD1 PARP12 CRMA PXDN KRT80 C1QB PSMB8
RSAD2 TMSB10 C1QA COL5A2 ISG15 TCN2 XAF1 MS4A14 IFIT5 RNASE6 PHF11 SLC16A6 SLAMF8 PSMB9 PYCARD EPSTI1 BTN3A3 IL32 ACTR1A P2RX7 CMTR1 MX2 AIF1 VAMP8 JAZF1
SCARB2 LGALS3BP CD53 SH3D19 CMPK2 CAVIN3 TLR2 TLR7 TDRD7 CD163 FUCA1 PLAAT4 TRIM22 CXCL16 LGMN HLA-G RIGI CFAP263 RHOB C1S MXRA5 CCDC136 MAGED1 CASP1 SERPING1
B2M CCL5 PLEKHA4 SRGN ZC3HAV1 LY96 KCNB1 MARCHF1 DYNC2I2 TXNDC17 HLA-A STAT1 ABCC12 ARPC1B S100A6 ZWINT HLA-DMB MVP OAS2 NCAPD2 LAP3 AC093110.3 IFI44 UBE2L6 CD86
ADA2 GPR183 IFIT2 LCP2 POSTN CD52 PHTF1 SAE1 IFI35 BBS10 TNFSF13B CD2 GZMA MS4A6A CST3 LOXL2 DDB2 HLA-DPA1 CD74 ABCA1 GZMB H19 PLAC8 TP53I3 NELFE
CXCL9 RTP4 PARP9 HERC6 OCIAD2 CHRNA1 RHOC WIPF1 SHISA5 STN1 UNC5B-AS1 EIF4EBP1 GRN HLA-C GMFG RRAS IFIT1 CPM OAS1 NCAM1 IFI27 EIF2AK2 DOK2 SPTLC2 HEXB
HLA-DPB1 RGL1 ARHGDIB UBA7 MIEN1 P2RX4 ISG20 DEAF1 GPX8 GBP1 DDX60 BATF2 VCAM1 THBS4 GDF15 TIMP1 PEG10 MAN1B1-DT NMI SIGLEC1 NNMT CAPN6 RASD1 C1QC CXCL10
LOXL1 PARP14 PCK2 BTN3A2 RND3 MASTL HLA-J RPL22L1 ACP5 NLRC5 LY6E PRXL2C SLPI GIMAP2 PSME1 LILRB1 ASNS CRYBG1 THEMIS2 HERC5 MPV17 TRIM21 FZD2 AC093673.5 MX1
IFIT3 TAP1 IFI44L C1orf162 CCR1 ASPN EZR PNPT1 SAMD9 ADAR BST2 SAMD9L SLC15A3 RP5-1136G13.2 RP11-326I11.3 HCLS1 IFI6 CKAP2
